# Aire KO mouse GSE2515 sample 60

Organism: Mus musculus
Source: Enrichr library Gene Perturbations from GEO
Set type: genes differentially expressed after knockdown, knockout, mutation or overexpression of the named gene
Resource: http://www.ncbi.nlm.nih.gov/geo/

Up-regulated or higher (322):
1200015M12Rik, 1200016E24RIK, 1700091H14Rik, 2700079J08Rik, 5730493B19Rik, A030005K14Rik, Aak1, Abcb4, Abcg1, Abhd16a, Actr8, Adam4, AF251705, Agbl5, Agfg2, Akr7a5, Alpk3, Ap1m1, Aplp2, Arhgdia, Arpc2, Arrdc1, Arsi, Atp5mj, AY036118,
BC026585, BC031181, BC094435, Bin3, Blmh, Bltp2, C1galt1, C80012, Capns1, Ccdc134, Ccdc6, Ccl4, Ccn5, Ccr6, Cdiptos, Cdk12, Cep20, Ces4a, Cfc1, Chchd2, Cish, Cmip, Cnot9, Cntd1, Cntln,
Col6a2, Cop1, Cox5b, Cox8c, Cplx2, Cpt1b, Crb3, Crhr1, Cspg5, Ctdsp1, Ctsd, Cxcl17, Cysrt1, Dctn2, Ddx17, Ddx25, Dgkz, Dolpp1, Gpt, Dpm1, Dtx3, Dyrk1b, E430024C06RIK, Eif2b2, Eps8l2,
Ets1, Eya3, Ezr, F2rl2, Faap24, Fadd, Fancc, Fau, Fbxo36, Fgr, Fntb, Galm, Galnt16, Gata1, Gfra3, Gipc2, Gm10409, GM11237, Gm16409, Gm19579, Gm2710, Gm3373, Gm4076, Gm4354, Gm5526,
Gm6756, Gm9222, Gm9885, Gnb4, Gpank1, Gpr162, Grn, Gstm3, Gtf2h3, Gtpbp2, H2-T3, H4c3, Hck, Hdgf, Hgs, Hmgb1, Hnrnpc, Hnrnpul1, Hoxa11, Hpcal1, Hrh3, Hscb, Hspg2, Ifnz, Ighg1,
Igkj1, Il20, Il36a, Inava, Irf1, Isl2, Itpk1, Jagn1, Jak3, Jund, Kansl1, Kbtbd4, Kcnh3, Kctd11, Klf3, Klhdc3, Klhl26, Klra21, Klra3, Krt32, Krt81, Lamtor1, Laptm4a, Laptm5, Lats2,
Lce1i, Lclat1, Limd2, Llgl1, Lnx2, LOC100504128, LOC100505088, Lrfn1, Lrwd1, Ltf, Lypla2, Macroh2a1, Mageb3, Magt1, Maoa, Mark2, Matr3, Mcpt2, Mfrp, Mtm1, Mvb12b, Myh14, Myh9, Mypop, Naip6,
Ncaph2, Ndufb7, Necab2, Ngdn, Ngp, Ninj1, Nipbl, Nmur2, Nono, Npepl1, Npy4r, Nrp2, Nt5dc3, Nxph3, Ogfod2, Or4e1, Or51b6, Osbpl2, Oxt, Pabpn1, Padi2, Pfkfb1, Pfkm, Pgls, Phgdh,
Phldb1, Phox2b, Pigs, Plekhf1, Plekho2, Pllp, Plxnd1, Pnpo, Ppig, Ppl, Ppp1r18, Ppp2r2d, Ppt2, Prelid3a, Prmt2ip, Prrt1, Prss40, Prss44, Psg28, Psma6, Psmb2, Ptma, Ptms, Pttg1, Pxmp2,
Pxmp4, Qdpr, Rassf5, Reep5, Rexo2, Rfx5, Rgs14, Rhot1, Rnf220, Rpia, Rpl13a, Rpl14, Rpl38, Rpsa, Rpusd1, Rrs1, Rtl8a, Samd4b, Sbf2, Scgb3a2, Sclt1, Scn4a, Selenow, Senp3, Septin3,
Setd3, Sf3a2, Sf3b4, Sftpb, Six2, Slc25a42, Slc25a53, Slc27a4, Slc2a5, Slc30a3, Slc34a2, Slc52a3, Slc6a17, Slc8b1, Slco1a4, Smarcd2, Snap47, Sncb, Snrnp27, Snrpa, Snrpc, Snrpn, Snx17, Acat2, Sorbs3,
Spi15, Sprr2a1, Sprtn, Spryd3, Sptb, Sptbn2, Srrm3, Sspo, Stac2, Syn1, Sypl2, Tcap, Tcl1b3, Tcstv6a, Tdg, Tes3-ps, Tex261, Tff1, Tigd5, Tlr5, Tmco6, Tmem258, Tnfrsf1a, Tnfrsf4, Tomm34,
Tpte, Treml1, Trim43a, Tuba1a, Uap1l1, Ube2z, Ubtd1, Ubxn1, Ucp2, Uros, Usb1, Usp14, Usp34, Vangl1, Vkorc1, Yipf7, Ypel3, Zap70, Zfp397, Zfp622, Zmat2, Zw10

Down-regulated or lower (278):
Hsp90ab1, Eif4h, Pabpc1, Paip2, Rack1, Ndufs6, Rpl27a, Rps4x, Cox5a, Morf4l2, Zranb2, Eef1a1, Rps26, Rps9, Sf3b1, Cks1b, Tma7, Cox7a2, Sdhb, Rgcc, Rplp2, Lck, Mdh2, Erdr1x, Snrpd2,
Psme1, LOC665506, Ly6d, Atp5f1a, Dek, Drg1, Rpl28, Thy1, Rps15, Vdac1, Rps7, Fen1, Eif4g2, Rcc1, Banf1, Rps23, Rplp1, Rpl6, Rpl9, Satb1, Fbl, Rps28, Taldo1, Eef1b2, Tceal9,
Hnrnpm, Cops9, Cdc123, Snu13, Rps20, Cox7c, Ero1a, Tpt1, Rps6-ps4, Rps2, Tmsb4x, Prdx1, Slc25a3, Atp5pd, Rps16-ps2, Ubc, Gm7536, Rps13, Rbx1, Gmfg, Rpl23a, Clic1, H2az2, Rps18, Rpl11,
Rpl34, Rpl39, Hmga1b, Hspd1, Snrpg, Bcl11b, Tmbim6, Emg1, Snrpb, Saraf, Ndufa2, Cct6a, H3f3b, Rpl15, Hsp90aa1, Tmsb10, Cyb5a, Nsun2, Ctps1, Rpl21, Tubb5, Birc5, Ndufv3, Eif3g, Rbm3,
Eif4a3, Rpl22l1, Tomm6, Rpl10, Rpl24, Trir, Rpl36al, Rpl36a, LOC100044627, Atp5pb, Nr4a1, Rps18-ps6, Cdca7, Rps21, Rpl22, Psmb5, Cox6c, Impdh2, Mrfap1, Dntt, Pcna, Rps12, Txn1, Eif3b, Ybx1, GM20253,
Ezh2, Rps27a, Gm5805, Park7, H2ac23, Gm13430, Nme2, Hdac1, Ywhae, Rps15a, Eef1g, Rpl23, Rpl17-ps10, Bud31, Eif3f, Pgk1, Rpl27, LOC630855, Ran, Atp5mc3, Mcm2, Oaz1-ps, Serbp1, Eif3d, Sec61b,
Eif5a, Brd2, Ndufa13, Rpl13, Cox4i1, LOC100503055, Srrt, Pebp1, Rplp0, Dnajc8, Rpl3, Rpl35a, Rpl19, Uqcrh, Actb, Trim28, Ppia, Rps17, Hnrnpab, Ptprcap, Rps14, LOC100504949, Rpl18, Ddx39b, Rpl10a,
Uqcrb, Akr1a1, Rpl26, Rrm2, Impdh1, Rpl36, Rpl37a, Ube2s, Ube2c, Rps3a1, Kxd1, Selenot, Rps3, Gstp1, Ldha, Cct5, Mcm6, Dnmt1, Morf4l1-ps1, Gm6402, Hspa8, Rps5, Anp32e, Rpl31-ps12, Naca,
GM19420, LOC381765, Rps29, Crip1, Ubb-ps, Aco2, Ndufs2, Ndufb10, Ramp1, Tkt, Arl6ip1, Rpl8, Rbbp7, Tcp1, Vcp, Hmgn2-ps1, Hspa1b, Ndufa3, Actg1, Cnbp, Tuba1b, Anp32b, MARC2, Psmb6, Rpl7,
Eif1, Hint1, Mrpl58, Gm10268, Eif3k, Gm10335, Gm8225, Hspa1a, Set, Hnrnpa2b1, Clptm1, H2az1, Uqcrc2, Eif3e, Nup210, Rps24, Cct2, Rpl41, Snrpe, Hspe1, Eif2s3x, LOC100503721, Psmb8, Mcm7, Eif3i,
Rpl7a, Atp5mf, Lgals1, Ndufs3, Rpl35, Mta2, Ndufa1, Sem1, Ccnd3, Npm3-ps1, Cox6b1, Atp5me, Rps10, Rps11, Rpl17-ps9, Snhg8, Arln, Gm10269, Cbx3, Eef2, Cct7, Rpl37rt, Gpx1, Lat, Top1,
Top2a, Rpl4

Study: GSE2515
